Organism: Homo sapiens
Source: Harmonizome dataset LINCS L1000 CMAP CRISPR Knockout Consensus Signatures
Set type: gene perturbation
Association: gene-gene associations by differential expression of gene A following perturbation of gene B
Measurement: gene expression by L1000 assay

Increased expression (249):
CA2, GATM, CXCL12, ZNF589, AKR1B10, CST3, C7, TUBB2A, RNASE1, ADH1B, AK4, NUSAP1, CSTA, SFRP1, IRF8, HPGD, FGFR3, PDLIM3, ADH1C, RNASE6, EEF1A2, SERPINB5, PLBD1, PLN, CCL19,
TFPI, SLC16A1, FHL1, MS4A4A, C1R, LTF, SORBS1, GRB14, CTSH, CRYL1, MS4A6A, POLE2, DES, CLIC2, SUB1, BLNK, ABCA8, SELENOP, HOPX, PITX1, IL17RB, DEFB1, SLC6A8, TRIB2, LGALS1,
TNNT1, IDH2, PRMT1, MTMR11, ALDOB, PDZK1, TCF21, CD36, FXYD6, SRC, CYP4F3, CPVL, C1S, DCN, NR2F2, GSTP1, PTGIS, TSPAN8, IFI27, NELL1, HSD11B1, IFITM1, PLTP, SULT1C2, BST2,
KRT6A, PRKAR2B, NDRG2, GSTA1, MSMO1, SLC4A4, G0S2, DNASE1L3, ALDH1A3, LGALS2, S100A7, PEG3, CTSC, SERPINF1, ARID4A, LYZ, IQGAP2, EPAS1, EFEMP1, RARRES1, CEACAM1, PIN1, CILP, RNF167, PCK1,
S100P, HOXA10, NR2F1, PPP1R3C, CCL21, FILIP1L, NDN, MB, FABP4, APOM, TST, LDB3, POLR2I, MFF, SERPINE2, IL33, PRKCQ, CD52, MT1E, ARG1, AKAP7, ENPEP, PKM, CHRDL1, CD59,
RASSF2, HS3ST1, FGF13, CLEC10A, AOX1, TOX3, LRIF1, DCXR, TPM2, PIPOX, ACTB, ALDH8A1, HPRT1, CDS1, SPARCL1, TOM1L1, GYPC, KLHL41, S100A4, HERC6, PBLD, HMGCS2, PYROXD1, UGT2B4, AOC1,
HTR2B, COLEC11, PAH, ENO3, SMPDL3A, UGT2A3, PRDX2, ALDH1A2, SH3GLB2, ABCC3, SERPINB2, RPA3, BBOX1, DDX60, ANK2, GPR37, AMIGO2, FCER1A, BIN1, SLA, IMPA2, PAFAH1B3, S100A9, ASPH, IL1RN,
FGL2, NES, GBA1LP, ADAMTS5, PROM1, KRT6B, GNB2, DMD, PCLAF, EPHB4, COL4A5, NDUFA9, METRN, ITIH3, C9, UGT2B28, PER3, NDUFA7, ZCCHC24, CADPS2, ESD, HNMT, MTTP, BMAL2, GAMT,
ECI2, ASF1A, DCK, HMGCS1, EREG, MSRB1, MAFB, P2RY14, AP1S2, C1orf115, F2R, SNCA, RASGRP1, SERPINB6, GYG1, SERPINB3, SLC3A1, SLC2A4RG, LGR4, DPYS, CYP2E1, MPC2, SIVA1, PLGRKT, ELK3,
MT1F, PCOLCE2, ELP5, HSPA2, ANGPTL3, ETFB, SKIC8, CXCL9, PDGFRA, CYP2C9, G6PC1, IL10RA, TMEM176B, AADAC, DHRS11, NHS, LACTB2, SLC47A1, GAS1, PLAGL1, CDC45, DIPK1A, OGN, XK

Decreased expression (249):
MAGEA3, CEMIP, NEDD9, PCSK1, PIP, ASS1, WIF1, CXADR, COL11A1, TFPI2, MAGEA12, STC1, HSPA6, KRT19, CD55, EGFL6, EGR1, ZNF395, SNAP25, TENT5A, HSPA1A, SYNE3, FNDC3B, PLEKHM1, SERINC5,
CYP4B1, APOLD1, DYNLL1, CXCL8, LEF1, DKK1, CD9, SLC2A3, TNFRSF10B, NR4A2, CCN2, CHAC1, CCNA2, TWIST1, SCARB2, ANKRD11, SCUBE2, CASP10, HMOX1, TAC1, KLHL24, DHRS2, PRRC2C, CNPY3, IL6,
POSTN, GAB2, TCTA, NRG1, HK2, CADM1, STC2, MAGEA4, IRS2, EVI2A, CHI3L1, ABCC1, MLLT3, MMP2, PRPF4, MSLN, LRRC15, PITX3, TRIB3, AGO2, IKBKE, SWAP70, SSX1, NBPF10, GADD45A,
LRP8, ESM1, SCGB1A1, EMP1, AUTS2, ADGRG2, DCT, RELB, SERTAD2, ZFP36, SLC7A6, BCAT1, MYOF, PELI1, MCUR1, UBFD1, PHF20, CXCL1, BPIFA1, ANKRD28, TFF3, BMP2, ZC3HAV1, GPRC5A, SFTPD,
CPB1, LTBP2, MAGEA1, WWC3, SULF1, DSP, AFF1, SPEN, RGS16, MBOAT7, APBB2, FGFR1, RTCA, DDRGK1, ANGPT2, PRKCI, SLC39A6, AGO3, GNAS, FXR1, AGAP1, RALBP1, LMO3, SEMA5A, GLG1,
CACNA2D2, OLFML2A, PENK, FZD10, NPC1, SLC38A2, IL5RA, MID1, SERPINA1, TRPV2, COL2A1, C21orf91, G3BP1, CPD, E2F3, PMAIP1, CMAHP, XYLT1, SLC26A2, ARID5B, KRTAP1-1, CX3CR1, BIRC2, UXS1, CD96,
GNG11, MAST4, KCNJ15, HGSNAT, DOCK9, LAMC1, FBXO2, STK38, EDIL3, EXT2, ASXL1, ZSCAN18, IGF2R, CGGBP1, CDKN1A, MAL, LIMCH1, SORL1, MYH10, TM4SF1, ASNS, KCNJ2, MCTP2, ACAN, RFX5,
OGA, ATF3, IL1RAP, ZNF331, SLC27A3, CCDC86, GRK5, SV2C, BTG3, MARCHF6, ERAP2, MAGEA10, DLK1, BEX1, RGS3, ENPP1, CHGB, CLEC2B, NMNAT2, SCGN, DNAJC12, HDAC9, ETS1, ADI1, SLC34A2,
TMEM43, TGOLN2, LARP1, ZNF222, LOXL2, ADAM10, LGALS3BP, SPOCK2, DSTN, KLF13, AKAP8, GALNT2, TRIP12, MRPS30, SYT1, HOXD1, EPHA2, NKX2-1, NOTCH2NLA, PIEZO2, RETREG2, ACSL1, SUSD6, GASK1B, SLC35D1,
KRT15, P3H1, ZNF160, RGCC, SLC1A4, PTBP3, NCOA3, PFDN4, MFSD1, SLC6A4, NTRK2, TASP1, NID2, SS18, STX3, KRT7, PGGHG, MMP13, ALOX5, RABEP2, POLG2, FOSB, EIF6, TLR4

Set: POLH
polymerase (DNA directed), eta. This gene encodes a member of the Y family of specialized DNA polymerases. It copies undamaged DNA with a lower fidelity than other DNA-directed polymerases. However, it accurately replicates UV-damaged DNA; when thymine dimers are present, this polymerase inserts the complementary nucleotides in the newly synthesized DNA, thereby bypassing the lesion and suppressing the mutagenic effect of UV-induced DNA damage. This polymerase is thought to be involved in hypermutation during immunoglobulin class switch recombination. Mutations in this gene result in XPV, a variant type of xeroderma pigmentosum. Several transcript variants encoding different isoforms have been found for this gene. [provided by RefSeq, May 2014] (NCBI Entrez Gene Database, 5429)
Link: https://ncbi.nlm.nih.gov/gene/5429
